# nicergoline

Organism: Homo sapiens
Source: DSigDB
Evidence: expression signature from Connectivity Map microarrays

Up in MCF7 cells (2):
INSIG1, HMGCS1
